Organism: Homo sapiens
Source: Harmonizome dataset Carcinogenome Chemical Perturbation Carcinogenicity Signatures
Set type: small molecule perturbation
Association: gene-small molecule perturbation associations by differential expression of gene following small molecule perturbation
Measurement: gene expression by L1000 assay

Increased expression (24):
- SSBP2 (single stranded DNA binding protein 2)
- GNAI1 (G protein subunit alpha i1)
- AGL (amylo-alpha-1,6-glucosidase and 4-alpha-glucanotransferase)
- CAPN1 (calpain 1)
- FZD7 (frizzled class receptor 7)
- SIRT3 (sirtuin 3)
- RAB21 (RAB21, member RAS oncogene family)
- PLA2G4A (phospholipase A2 group IVA)
- GRB7 (growth factor receptor bound protein 7)
- CBR4 (carbonyl reductase 4)
- IKBKE (inhibitor of nuclear factor kappa B kinase subunit epsilon)
- RIC8A (RIC8 guanine nucleotide exchange factor A)
- PECR (peroxisomal trans-2-enoyl-CoA reductase)
- DEAF1 (DEAF1 transcription factor)
- CCDC85B (coiled-coil domain containing 85B)
- CCT6B (chaperonin containing TCP1 subunit 6B)
- SLC15A3 (solute carrier family 15 member 3)
- ZNF195 (zinc finger protein 195)
- PCK2 (phosphoenolpyruvate carboxykinase 2, mitochondrial)
- STK16 (serine/threonine kinase 16)
- TKFC (triokinase and FMN cyclase)
- CMAS (cytidine monophosphate N-acetylneuraminic acid synthetase)
- RRM1 (ribonucleotide reductase catalytic subunit M1)
- TIMM23 (translocase of inner mitochondrial membrane 23)

Decreased expression (27):
- KDM3A (lysine demethylase 3A)
- NPDC1 (neural proliferation, differentiation and control 1)
- DIPK1A (divergent protein kinase domain 1A)
- ANKRD10 (ankyrin repeat domain 10)
- PSIP1 (PC4 and SRSF1 interacting protein 1)
- DNAJB6 (DnaJ heat shock protein family (Hsp40) member B6)
- PTK2 (protein tyrosine kinase 2)
- RPS5 (ribosomal protein S5)
- CD320 (CD320 molecule)
- PSRC1 (proline and serine rich coiled-coil 1)
- FAIM (Fas apoptotic inhibitory molecule)
- ACAA1 (acetyl-CoA acyltransferase 1)
- BASP1 (brain abundant membrane attached signal protein 1)
- HSPA1A (heat shock protein family A (Hsp70) member 1A)
- SORBS3 (sorbin and SH3 domain containing 3)
- REV3L (REV3 like, DNA directed polymerase zeta catalytic subunit)
- FOXA2 (forkhead box A2)
- CEMIP2 (cell migration inducing hyaluronidase 2)
- MORC4 (MORC family CW-type zinc finger 4)
- DYNC1H1 (dynein cytoplasmic 1 heavy chain 1)
- CMTR1 (cap methyltransferase 1)
- ABCC2 (ATP binding cassette subfamily C member 2)
- TCHH (trichohyalin)
- ERO1A (endoplasmic reticulum oxidoreductase 1 alpha)
- CRY1 (cryptochrome circadian regulator 1)
- G3BP1 (G3BP stress granule assembly factor 1)
- AACS (acetoacetyl-CoA synthetase)

Gene set: CRCGN015_MCF10A.TP53.M_24H:D21
coumophos 10.81 um perturbation at 24 h in MCF10A.TP53.M (Carcinogenome)
